Organism: Homo sapiens
Source: Enrichr library LINCS L1000 Chem Pert
Set type: genes differentially expressed after treatment with a drug or compound
Resource: https://clue.io/

Up-regulated or higher (36):
- AASS (aminoadipate-semialdehyde synthase)
- ACAA2 (acetyl-CoA acyltransferase 2)
- ACKR4 (atypical chemokine receptor 4)
- AK2 (adenylate kinase 2)
- ANK1 (ankyrin 1)
- APEH (acylaminoacyl-peptide hydrolase)
- APOE (apolipoprotein E)
- B9D2 (B9 domain containing 2)
- BIRC5 (baculoviral IAP repeat containing 5)
- CAPRIN1 (cell cycle associated protein 1)
- CCR3 (C-C motif chemokine receptor 3)
- CD40 (CD40 molecule)
- CEP104 (centrosomal protein 104)
- CLN5 (CLN5 lysosomal BMP synthase)
- COPZ1 (coat protein complex I subunit zeta 1)
- ELF5 (E74 like ETS transcription factor 5)
- ERBB3 (erb-b2 receptor tyrosine kinase 3)
- FAM234B (family with sequence similarity 234 member B)
- GBE1 (1,4-alpha-glucan branching enzyme 1)
- IL16 (interleukin 16)
- KCND3 (potassium voltage-gated channel subfamily D member 3)
- LOC100170939
- METTL4 (methyltransferase 4, N6-adenosine)
- NOC2L (NOC2 like nucleolar associated transcriptional repressor)
- NOX4 (NADPH oxidase 4)
- NSDHL (NAD(P) dependent 3-beta-hydroxysteroid dehydrogenase NSDHL)
- PLPBP (pyridoxal phosphate binding protein)
- PNP (purine nucleoside phosphorylase)
- PPIA (peptidylprolyl isomerase A)
- PPP2R5D (protein phosphatase 2 regulatory subunit B'delta)
- PTK2B (protein tyrosine kinase 2 beta)
- RPAP1 (RNA polymerase II associated protein 1)
- SYNGR3 (synaptogyrin 3)
- TAF1A (TATA-box binding protein associated factor, RNA polymerase I subunit A)
- TLL2 (tolloid like 2)
- USP14 (ubiquitin specific peptidase 14)

Down-regulated or lower (15):
ABCC6, ACTN4, ATP5PO, B4GALT3, C6orf62, CALU, CEBPE, CTAG2, CYP1A1, DHRS12, ELF4, GPR137, KLK13, NDUFAF5, SEC22B

Gene set: CPC012 MCF7 24H-t5212475-10.0
